# Spliceosome Phf5A Upregulation Kdm3A GSE122761 1

Organism: Homo sapiens
Source: Enrichr library RNAseq Automatic GEO Signatures Human
Set type: genes differentially expressed between conditions of a GEO RNA-seq study

Up-regulated or higher (250):
INSIG2, ANGPTL4, RNMT, ALDOC, ADGRF1, ARRDC3, ZNF518A, MINDY2, FDPS, PRSS35, PIK3CA, PAM, SC5D, CWC22, H2BC5, ITPRID2, ZNF711, CXCR4, NEBL, ELF3, MYH15, ZNF33B, SLC38A2, IBTK, RAP2A,
ARHGAP42, BACH1, ZNF670, ATM, LYSMD3, MGAM2, SP100, ARID4A, DDX60L, MFAP3, RLF, TPBG, ATRX, DDX60, SLC36A4, AKAP12, LRBA, PAXBP1, ZNF92, GNAI1, DTX3L, REL, MIER1, RIMKLA, HMGCR,
ARL15, SAMD9L, ACSL3, GOLGA8A, WNT16, ODF2L, CCDC186, DST, MKLN1, PNRC1, TAOK1, CCNG2, MEF2C, H2AC6, PLCB1, ISG15, RPE65, BDNF, ZNF518B, SESTD1, ZNF616, TOP2A, ANKRD12, DDIT4L, PHF5A,
ZNF781, FGFBP1, BST2, AQP3, MTUS1, CD2AP, BRWD3, P4HA1, LIG4, DHRS2, KLHL24, SLC5A3, ACSS2, CLK4, STAT1, IFI27, IFI35, PLSCR1, CTD-2278I10.6, VPS13A, SAMD9, ZNF292, ANKRD37, MSMO1, LPIN1,
EGLN1, LRRC58, BBX, SLC26A7, PHLDB2, IRF9, BPTF, FER, H3P6, ASAH2, DENND5B, ZFHX4, ANK1, IGSF1, KRR1, HERC5, IFITM1, SAMD13, LUC7L3, HERC6, PFKFB4, PARP10, GLS, INPP4B, AC096949.1,
OSBPL8, TIA1, RNF19A, ADGRG6, PARP9, ZKSCAN8, PRKACB, EPC2, ACSL4, LIPG, ATF2, KITLG, AKAP9, L3MBTL3, INSIG1, SYTL5, LOXL2, IFI44, ZBTB20, CA9, RSF1, DOP1A, RIGI, EIF2AK2, FMNL2,
PANK3, NR4A2, ERCC5, ZNF148, GCC2, MAN1A1, INO80D, IFIT3, TENT5A, IFIT2, C21orf91, DYNC2H1, FAT4, OSBPL9, SOX4, STAG1, AP5M1, PARP12, PLCXD2, ITPR2, CAPS2, ARHGAP18, FAM162A, SMARCAD1, OGFRL1,
TTLL7, NFKBIA, DHCR7, IFIH1, ADM, IFIT1, SP110, ZC3HAV1, ARHGAP5, ABCC2, SYT1, AMY2B, SACS, SLC25A36, RFX3, NRIP1, PLOD2, PDK1, HMGCS1, ERAP2, PDE4B, TET1, GRIN2B, PPP1R3B, IDI1,
PDLIM5, LSS, SLCO4A1, PTPN13, ZBTB1, DDX46, SLCO1B3, FDFT1, CALB1, ZNF638, STARD4, MAGEB17, MTAP, USP37, MYCBP2, IFI6, CCAR1, NEMF, OAS3, IRF7, IFIT5, ZNF180, MTHFR, NFAT5, ID3,
NR2F1, CDK6, MAP3K1, BAZ2B, AC011043.1, TMTC3, POFUT4, BNIP3L, ASPM, SYNE2, SCD, USP34, PARP14, ZFP36L2, OAS1, PCDH7, RBM41, BMPR2, MKX, SAT1, KDM3A, SEMA3C, MPP7, MGAM, USP24

Down-regulated or lower (250):
ABLIM3, AC004381.6, AC010970.2, ACAA1, ACTB, ACTG1, ACTN4, ADAM19, ADAMTS14, ADORA1, AK3, ALDH1A3, ALPL, AMOTL2, ANO1, AOC1, APLP1, ARHGDIB, ARHGEF2, ARHGEF6, ARL4D, ARX, ASS1, ATOX1, AXL,
BCAR3, BCL2L1, BEST1, C19orf33, CA2, CALB2, CCK, CCND1, CD22, CD74, CDK5R2, CEMIP, CENATAC, CES2, CFAP45, CGB5, CHD5, CHMP6, CLEC11A, CNN2, COBL, COL5A3, COL6A3, COX6B2, CPA4,
CRYBG2, CST6, CYB5R5, CYP27B1, CYRIA, DDX28, DES, DOP1B, DRAXIN, EFNB1, EIF3C, EPAS1, EPHA2, ETV4, EZR, F8A1, FAT2, FGF19, FHL2, FLJ42102, FLYWCH2, FMC1, FMNL3, FOLR1, FOSL1,
FOXD1, FOXQ1, FXYD3, FXYD5, GJB2, GLI2, GM2A, GPRC5A, GPSM3, H2AJ, HAS3, HAX1, HBEGF, HMGA1, HOXD8, HPCAL4, HSPA2, HYAL1, IFITM2, IGF2BP1, IGFBP6, IL2RB, IL4R, KATNIP, KIAA1549L,
KIF21B, KLK10, KLK5, KLK6, KLK7, KLK8, KRT10, KRT7, KRT80, KRT81, KRT83, KRT86, KRT9, KRTAP2-3, KRTAP3-1, L1CAM, LA16C-306E5.2, LAD1, LMNA, LTBP2, MAGEE1, MAOB, MAPKAPK3, MCMDC2, MGLL,
MICAL2, MLPH, MTND2P28, MUC5B, MVP, MYBPH, MYEOV, MYO1A, NATD1, NDUFAF2, NDUFAF8, NES, NGEF, NGFR, NIBAN1, NRP2, NSMCE1, NT5E, NUPR1, OSBP2, PAAF1, PADI1, PADI3, PAQR4, PCDH1,
PCGF1, PCYOX1L, PDE2A, PDGFB, PEX6, PFDN2, PHC2, PHOSPHO1, PIK3AP1, PIM1, PLEC, PLEKHF1, PLGRKT, PLK2, PMS2P6, PNPO, PPP1R14C, PRF1, PRICKLE1, PRKAB1, PRPH, PRSS22, PRSS33, PTPN1, PTRH1,
PVR, PXDN, RAB3A, RFLNB, RFTN1, RNASEH1, RP1-4G17.5, RP11-87C12.2, RP3-461F17.3, RP5-966M1.6, RPL36A, RPL4P6, RPS2P46, RRP9, RUNX2, RUVBL2, RYR1, SART1, SCARA3, SERINC2, SERPINE1, SH3BGR, SH3BP4, SHD, SHISA7,
SIK2, SIPA1L2, SLC20A1, SLC25A10, SLC27A2, SLC66A1, SMIM12, SMN1, SNTB1, SORCS1, SPARC, SPRYD3, SRXN1, SSTR5, SULF2, SUSD2, SYNE3, TACC2, TACSTD2, TBC1D2, TFAP2C, TFCP2L1, TGM2, THBS1, THSD4,
TIMM10, TINAGL1, TMEM171, TMEM200B, TNFRSF12A, TNFRSF1B, TNFRSF6B, TNS4, TRIM62, TRNP1, TSPAN1, TSPAN18, TUBB2B, UCP2, VGF, WDR1, WNT7A, WNT7B, WWC3, XYLT1, YBX2, ZACN, ZBTB7C, ZFAND2A, ZMYND12

Study: GSE122761
